Organism: Rattus norvegicus
Source: Enrichr library TG GATES 2020
Set type: genes differentially expressed in rat or human cells and tissues after a compound
Resource: https://toxico.nibiohn.go.jp/english/

Genes (345):
Abhd5, Abraxas1, Acaca, Acacb, Acly, Acot2, Acox2, Acsl3, Acyp2, Adipor2, Ahctf1, Akap12, Akr7a3, Alas1, Aldoa, ALDR5, Ankrd27, Ap3s1, Api5, Por, Arhgap5, Arhgap6, Arl11, Arrdc3, Asl,
Atosa, Atxn1l, Banp, Bcar1, Bcor, Bdh1, Bloc1s2, Bmf, Bnip3, Bola3, Brcc3-ps7, C11h21orf91, C11h3orf70, C1galt1, Carhsp1, Cav2, Ccdc50, Ccl5, Ccnl2, Cct6a, Cd74, Cdc14a, Cdt1, Cebpz, Cers6,
Cgref1, Chac2, Chic1, Clcn6, Cldn25, Cmtm6, Cndp1, Coq8a, Coxfa4l3, Cpap, Cpt1a, Crem, Crot, Cxcl1, Cyp1a1, Cyp1a2, Cyp26b1, Cyp4f17, Cyp51, Cyp8b1, Dbr1, Ddhd1, Dhcr7, Dhdds, Dido1,
Dipk2a, Dixdc1, Dlgap1, Dnaaf9, Dusp6, Edc3, Edem1, Egr1, Elapor1, Enc1, Entpd5, Epb41, Ets2, Etv3, Exosc5, Exph5, Extl1, Fads1, Fads2, Fdft1, Fdps, Fkbp5, Foxn3, Frmd6, Gadd45b,
Gas5, Gas6, Gbp7, Gclc, Gclm, Gldc, GM14744, Gnat1, Gpx2, Gskip, Gsr, Gsta3, Gstp1, Gys2, H1f0, H6pd, Hacd3, Hao2, Hdac2, Hdip1, Heca, Helz2, Hes6, Hmgcr, Hmgcs1,
Hmox1, Hopx, Hsd17b6, Hspb8, Htatip2, Hycc2, Hyls1, Ibtk, Idi1, Ier3, Ifgga2l1, Igfbp1, Igll2, Igtp, Il18, Il1r1, Il1rn, Il6st, Inhba, Insig1, Ip6k2, Irgm2, Islr, Jam2, Jun,
Kat2b, KIS2, Klf15, Klrd1, Lgr4, Lig3, Litaf, LOC102546766, LOC102549942, LOC102555400, Lox, Lpcat3, Lpin1, Lrat, Lrp5, Lrpprc, Lsr, Lss, Lysmd2, Maff, Mafg, Mapk9, Mat2a, Mcrip2, Mdfic,
Mdm2, Mgat4b, Mid1ip1, Mier3, Mrpl47, Msmo1, Mt2, Myo18a, Ndst1, Ndufa5, Nectin2, Nedd9, Nfkbia, Nfkbiz, Noct, Nox4, Slc66a1, Nploc4, Nqo1, Nr1i2, Nr1i3, Nr3c1, Nsdhl, Nt5e, Oaf,
Olr59, Osgin1, Pabpc1l2a, Pak1ip1, Palmd, Parp14, Parp9, Pcp4l1, Pcsk9, Pdcd4, Pdk1, Pdp2, Per3, Pgpep1, Pgrmc2, Phldb2, Phtf1, Phtf2, Pik3c2a, Pip5k1a, Pklr, Pla2g12a, Plbd1, Plce1, Pld1,
Pls1, Plxna2, Plxnb2, Pmm1, Pmvk, Pnpla3, Ppara, Ppat, Ppcs, Ppp1r10, Ppp1r14a, Ppp1r3b, Prkra, Prxl2c, Pspc1, Ptpn12, Ptprf, Ptprj, Pygl, R3hdm2, Rassf8, Rbm39, Rcan2, Rcbtb2, Rchy1,
Reep6, Reps2, Rfx7, Rhpn2, Ripk4, Rnf141, Rprm, Rsbn1, RT1-Ba, Rusc2, S100pbp, S1pr1, Scd, Sgk1, Sh3gl3, Shroom1, Skil, Slc13a4, Slc16a1, Slc16a10, Slc16a12, Slc17a2, Slc22a4, Slc25a23, Slc25a25,
Slc25a32, Slc34a2, Slc39a10, Slc40a1, Slco1a4, Smc6, Smim26, Snx10, Sox4, Spast, Spata13, Spic, Spring1, Spsb1, Sptbn2, Srxn1, Ssx2ip, Stambpl1, Steap3, Dst, Tbc1d14, Tbc1d31, Tef, Tfap4, Tgm2,
Thbd, Thrsp, Timm8a1, Tiparp, Tmcc1, Tmcc3, Tmem120a, Tmem144, Tmem41a, Tnrc6a, Tob1, Tom1l2, Tomm5, Tor1aip2, Tp53inp1, Tppp, Tpst2, Traf6, Tsc22d1, Tsku, Tspo, Ttc8, Txnrd1, Tyrobp, Ubtd2,
Ucp2, Ugt2b, Ugt2b1, Unkl, Veph1, Wasl, Wfdc3, Wnt2, Xcl1, Xk, Zcchc14, Zfand2a, Zfp385a, Zfp518b, Zfp593, Zfp84, Zfyve1, Zkscan1, Znrd2, Znrf2

Gene list: 9hr disulfiram
